Organism: Homo sapiens
Source: Harmonizome dataset Tahoe Therapeutics Tahoe 100M Perturbation Atlas
Set type: drug perturbation
Association: gene-drug perturbation associations by differential expression of gene following drug perturbation
Measurement: gene expression by RNA-seq

Increased expression (100):
HSP90AB1 GAPDH EEF2 TFPI2 PABPC1 TXNRD1 TPM3 KPNA4 POLR2A KTN1 HSP90AA1 TPI1 POTEF EGR1 YBX1 BRD2 KRT18 DNAJC5 MARCHF4 PTMA HIVEP2 NPM1 PRKDC YWHAZ HSPD1
GRAMD1B EIF4A1 DNAJA1 ACTG1 YBX3 RTN4 NFAT5 RRM2 LDHB HSPA8 MYH9 TIPARP IPO7 HNRNPA2B1 SRRM2 PKM SFPQ RAB7A MKI67 WNK1 TPM2 EIF4G2 PCBP2 MAGEA4 SNRNP200
CSDE1 GPHN HOMER1 TEAD1 FKBP4 ACTR2 EIF3A EEF1G HSPA9 ACTN1 RPL3 UBE2D3 DDX5 SPRED2 KCMF1 SF3A1 EEF1A1 ELL2 MSH6 SUPT16H PNN HNRNPA1 EIF4B CRIM1 PHIP
NCAPD2 ZFAND3 EIF5B CCNL1 CSNK1A1 FOS FTH1 SET PER1 MCL1 SYNCRIP CHD4 RASAL2 CLTC PRRC2C PRRC2A CCT7 SLC4A7 WDR43 CBX3 RPS8 UBC RSRC2 CCT4 RUNX1

Decreased expression (100):
ITPR2, TANC2, HSPA5, TAS2R14, RAD51B, THSD4, MTHFD1L, PDE10A, NCOA7, IMMP2L, PARP14, HMGA2, OSMR, AFF3, ATXN1, ZBTB20, EXOC4, RYR3, SCD, IFI6, TPT1, SHANK2, RIMS2, PDE4D, NF1,
EGFR, PHLDB2, USP34, DENND5B, ERO1A, PATJ, CUX1, FNDC3B, EHBP1, ITSN1, PRH1, MBD5, WSB1, ZMYND8, RSF1, SUPT3H, IGF1R, ETV6, RNF213, ATRX, PRELID2, BASP1, ATG7, WWOX, TRMT11,
FMN1, PHF21A, SENP6, FMNL2, CCDC91, PITPNC1, RERE, CLIP1, CACNA2D1, ASAP1, ENOSF1, ANKS1B, UBE2E2, AEBP2, DNAH14, TBC1D22A, PHF20, HDAC8, ERRFI1, EML4, SLC25A36, TTC28, HLA-B, ERC1, RASSF8,
ASH1L, IFIH1, CD2AP, BNC2, CANX, LGALS12, FCHSD2, SOS2, SMYD3, NPAS2, AGAP1, SUMF1, EPAS1, KCNMA1, KDM4B, NBEAL1, RPL31, KLHL5, PTPRN2, SLC25A37, MSRB3, RPL37, RABGAP1L, PRKCE, SDK1

Set: IQ 1_NCI-H23
IQ 1 perturbation in NCI-H23 cell line (Tahoe Therapeutics)
